# AB-11-QV43_0.1uM

Organism: Homo sapiens
Source: Harmonizome dataset NIBR DRUG-seq U2OS MoA Box Gene Expression Profiles
Set type: drug perturbation
Association: gene-drug perturbation associations by differential expression of gene following drug perturbation
Measurement: gene expression by RNA-seq

Dose=0.1uM, N-[4-(2-aminopropan-2-yl)phenyl]-8-ethoxy-7-methoxy-2-oxochromene-3-carboxamide, S1PR1 agonist targeting S1PR1 (Novartis, 46184240)

Increased expression (19):
FKBP1A, CIB1, MYL6, RPL37, METTL26, NAA10, SERP1, PRRX2, MRPL36, ATOX1, SPATA33, TUBA1B, UCK2, PPDPF, RPL31, PGP, CDC20, PHPT1, VAPA

Decreased expression (7):
- DDX11 (DEAD/H-box helicase 11)
- SEPTIN3 (septin 3)
- ATP6AP2 (ATPase H+ transporting accessory protein 2)
- ATXN2L (ataxin 2 like)
- RILPL1 (Rab interacting lysosomal protein like 1)
- SNAP23 (synaptosome associated protein 23)
- CDC23 (cell division cycle 23)

Link: https://pubchem.ncbi.nlm.nih.gov/compound/46184240
